GSE158458 2 V 3 SORAFENIB HUMAN
Homo sapiens, Enrichr library RummaGEO DrugPerturbations 2025

Study: GSE158458
Set type: genes differentially expressed after treatment with a drug or compound
Resource: https://rummageo.com/

Up-regulated or higher (1360):
A4GALT, AADAT, AASDH, ABCA3, ABCC1, ABCC3, ABCF1, ABHD13, ABHD15, ABHD17C, ABR, ABTB2, ACBD4, ACER2, ACOD1, ACOT1, ACOT4, ACRBP, ACSL5, ACTN1, ADAM17, ADAM21, ADAM8, ADAMTS16, ADAMTSL2,
ADAP2, ADCY8, ADGRE1, ADGRF5, ADGRG1, ADGRG5, ADGRL3, AGAP1, AGBL5, AGPAT1, AIF1L, AK3, AKAP12, ALDH1L2, ALKBH3, AMER1, AMIGO1, AMIGO2, AMOTL1, AMY2B, AMZ1, ANGEL1, ANKRD10, ANKRD17, ANKRD18A,
ANKRD18B, ANKRD2, ANKRD26, ANKRD29, ANKRD34B, ANKRD44, ANKRD6, ANKS1A, ANO2, ANXA3, AP1G2, AP2B1, APBA2, APBB2, APOOL, APP, ARAP2, AREG, AREL1, ARFRP1, ARHGAP10, ARHGAP23, ARHGAP24, ARHGAP26, ARHGAP4,
ARHGAP40, ARHGEF10, ARHGEF12, ARHGEF7, ARL10, ARL14, ARL16, ARPIN-AP3S2, ARRDC2, ARSI, ASAP2, ASB1, ASB12, ASNS, ASS1, ATAD1, ATAT1, ATF4, ATP10D, ATP11C, ATP4B, ATP6V1E2, ATP6V1H, ATP7A, ATP8B4,
ATP9A, ATXN3, ATXN7L3, AUTS2, AXL, AZGP1, AZIN1, B3GNT3, B3GNT5, BAAT, BAG6, BAIAP2, BAZ2B, BBS10, BBS9, BCAS3, BCL11A, BCL2, BCL2L11, BCL2L2, BEGAIN, BEND6, BEND7, BFSP1, BGN,
BHLHE41, BICRAL, BIVM, BIVM-ERCC5, BLOC1S5, BLTP3A, BMERB1, BMF, BMPR2, BNC2, BOK, BRD10, BRD2, BRPF3, BRWD1, BRWD3, BTBD6, BTN1A1, BTN2A1, BTN2A2, BTN3A1, BUB1B-PAK6, C17orf58, C17orf75, C19orf18,
C1GALT1, C1orf216, C1orf226, C2orf15, C2orf81, C6orf132, C6orf136, C6orf62, C6orf89, CA13, CABLES1, CACHD1, CAGE1, CAMKMT, CAND2, CARMIL1, CARS2, CASP8, CATSPER1, CCDC102B, CCDC112, CCDC127, CCDC144A, CCDC146, CCDC171,
CCDC185, CCDC191, CCDC30, CCDC40, CCDC57, CCDC88C, CCDC9B, CCHCR1, CCND2, CCND3, CCNO, CCNY, CD274, CD2AP, CD58, CD74, CD83, CDC16, CDHR2, CDK11B, CDK5R1, CDKAL1, CDKL2, CDKN1C, CDKN2A,
CDKN2AIP, CDKN2B, CDON, CDPF1, CDYL, CEBPB, CELSR1, CENPU, CEP15, CEP290, CEP57, CEP95, CERS1, CFAP251, CFAP36, CFAP418, CFAP70, CFAP96, CFAP97, CGB2, CHAC1, CHAF1B, CHD6, CHIC1, CHMP4C,
CHRDL2, CHRM4, CHST10, CHST14, CHSY1, CIBAR1, CIMIP3, CIRBP, CISD2, CLBA1, CLHC1, CLMN, CLOCK, CMTM3, CMTR1, CNKSR1, CNTLN, COL8A2, COLGALT2, COMMD8, COTL1, CPE, CPEB1, CPNE8, CPPED1,
CPVL, CPXM1, CRACD, CRACDL, CRCP, CRIP2, CRIPT, CRLF1, CSAG3, CSNK2B, CSTB, CTBP2, CUL4A, CUTA, CXCL12, CYB561, CYBRD1, CYFIP1, CYP1B1, CYP27C1, CYP2S1, CYP2U1, DAAM2, DACH2, DBNDD2,
DCDC1, DCDC2, DCK, DCLK2, DCTD, DCUN1D2, DDAH2, DDR1, DDTL, DEGS2, DEK, DENND11, DENND2A, DENND4C, DET1, DGLUCY, DHX40, DIAPH2, DICER1, DIP2C, DMAC1, DMKN, DNAAF19, DNAAF3, DNAAF4,
DNAJC10, DNAJC12, DNAJC28, DOCK1, DONSON, DOP1B, DORIP1, DRC9, DSC3, DSCAM, DSE, DSG2, DSPP, DST, DTNB, DTNBP1, DTWD1, DUSP22, DYNC2H1, DYNC2LI1, DYNLT3, DYRK1B, DZANK1, E2F3, EBAG9,
EEIG1, EEPD1, EFHB, EFNB1, EGLN2, EGR1, EHBP1L1, EIF1, EIF4B, EIF4EBP1, ELL3, EML4, ENDOD1, ENPP4, ENPP5, EPCAM, EPG5, EPOP, ERCC4, ERICH5, ESRP1, EVC2, EVL, EXD2, EXOC1,
EXOC2, F2R, F2RL1, F8A2, F8A3, FAAH2, FABP6, FAM110B, FAM110C, FAM117B, FAM161B, FAM171A1, FAM171B, FAM174B, FAM20C, FAM227A, FAM229B, FAM43A, FAM53A, FANCC, FANCE, FARP1, FAT1, FAXC, FBLIM1,
FBXL17, FBXO11, FER, FERMT2, FEZ2, FGF7, FGFBP3, FGFR1, FIBCD1, FIP1L1, FKBP3, FLRT2, FLT4, FMNL2, FNBP1L, FOXC1, FOXO3B, FRA10AC1, FRG1, FRMD5, FRMD6, FRYL, FSIP1, FUT1, FUT8,
FUZ, FYCO1, FZD2, GABPB2, GAD1, GALNT3, GALNT6, GALR2, GAREM2, GARNL3, GARS1, GART, GBX2, GDE1, GDF15, GDF7, GFOD1, GGACT, GGNBP2, GJD3, GLMN, GLOD4, GLS2, GNAI1, GNL1,
GNPDA2, GOLGA6L9, GOLPH3, GPANK1, GPATCH2L, GPC1, GPC4, GPC6, GPHN, GPR153, GPR161, GPR176, GPR27, GPR39, GPR68, GRAMD2A, GREP1, GRK4, GRSF1, GSAP, GSPT2, GSTT1, GSTZ1, GTF2H4, GTF3C3,
GTPBP2, GUCY1A1, GUF1, GUSB, H3C7, H4C15, HACD1, HAUS2, HDAC9, HDGFL3, HDX, HECW2, HERC2, HES5, HIP1, HIRIP3, HKDC1, HLA-A, HLA-C, HLCS, HMCN1, HMGA2, HMGN4, HMGN5, HNRNPF,
HOGA1, HOMER2, HORMAD2, HOXA7, HRK, HSF2BP, HSFX1, HTR1D, ICOSLG, IER2, IER3, IFI30, IFI35, IFIH1, IFITM3, IFNAR1, IFNGR1, IFNGR2, IFT172, IFT46, IFT52, IFT70A, IFT70B, IGDCC4, IGF2BP3,
IGF2R, IGFBP7, IL17RD, IL22RA1, IL27RA, IL7, ING3, IPO5, IQANK1, IRAK1BP1, IRAK2, IRF2BPL, IRF4, IRF8, IRS2, ISM2, ITGA3, ITGA4, ITGB1, ITGB4, ITGB6, ITPR3, ITPRIPL1, IVD, JADE1,
JDP2, JMY, JPH1, JRK, KANSL1, KANTR, KAT8, KBTBD11, KCNF1, KCNJ11, KCNK6, KCNT2, KCTD1, KCTD15, KCTD16, KCTD8, KDM1B, KDM4C, KDSR, KHDRBS2, KHDRBS3, KIAA0408, KIF13A, KIF1A, KIF26B,
KIF27, KLF6, KLHDC3, KLHL23, KLHL28, KLHL4, KLK4, KRT7, KRT80, KRTDAP, KYAT3, L3MBTL4, LAMA4, LAMB1, LAMP1, LANCL1, LARP1B, LARP6, LCK, LDAF1, LDB2, LEF1, LEMD2, LFNG, LGALS3BP,
LGMN, LHX1, LIAT1, LIF, LIG4, LIMD2, LITAF, LNX1, LOC102724428, LOC102724560, LONRF2, LPAR2, LRBA, LRIG2, LRPPRC, LRRC37A2, LRRC37A3, LRRC37B, LRRC49, LRRC8D, LRRIQ1, LRRN1, LTBP1, LTBP3, LURAP1L,
LUZP2, LYPD1, LYPLA1, LYRM4, MACROD2, MACROH2A2, MAGEA2, MAGEA2B, MAGED1, MAGED4, MAGED4B, MAGT1, MAML2, MAN2A2, MANEAL, MAP2K5, MAP2K6, MAP3K3, MAP3K5, MAP9, MAPDA, MAPK14, MARCHF10, MARK1, MB21D2,
MBNL2, MBOAT1, MBTD1, MCIDAS, MCOLN3, MCTP2, MED12, MEIOB, METTL23, MFAP2, MFAP4, MFGE8, MFHAS1, MIB1, MICA, MICOS10-NBL1, MIMS2, MISP3, MIXL1, MKS1, MLF1, MLNR, MLPH, MMACHC, MMEL1,
MMP7, MMUT, MOB1B, MOB3B, MOXD1, MPP3, MPZ, MREG, MRPL14, MRPS18B, MRPS21, MSANTD3-TMEFF1, MSANTD4, MSL1, MSL3B, MSLN, MSN, MTA1, MTA3, MTAP, MTCH1, MTG1, MTHFD1L, MTHFD2, MTMR12,
MTMR9, MUC4, MYL7, MYMK, MYO10, MYO19, MYO5B, MYO5C, MYO9A, N4BP2, NAALADL2, NALF2, NAP1L1, NAP1L5, NAPSA, NATD1, NAXD, NBDY, NBPF3, NCBP2, NDRG3, NDUFB5, NEBL, NEDD9, NEK11,
NELFE, NFATC1, NFE2L1, NFIB, NFKBIE, NFXL1, NFYA, NIBAN1, NKAIN1, NKD2, NKIRAS2, NKX2-5, NMD3, NOA1, NOL7, NONO, NPHP1, NPIPA5, NPY1R, NRG3, NRM, NSD3, NSUN7, NT5C2, NT5DC2,
NT5DC4, NTN1, NUDT14, NUDT3, NUDT9, NUPR1, NXPH2, OARD1, OCIAD1, OCM, OGFRL1, OLFML2A, ORMDL1, OSBPL1A, OSBPL5, OSBPL8, OTUB2, OVOL2, PABPC1L, PABPC4L, PACSIN2, PAPLN, PAQR8, PARD3B, PAX9,
PBDC1, PBX2, PBX4, PCCA, PCDHB16, PCDHGB1, PCDHGB4, PCDHGB5, PCGF2, PCID2, PCMTD1, PCNX2, PDCD10, PDGFA, PDGFC, PDLIM4, PDPK1, PDS5A, PDZD8, PER3, PEX12, PFDN6, PFKP, PGAM2, PGBD1,
PGCKA1, PGM2, PGRMC2, PHC1, PHF10, PHF2, PHKA1, PHLDA3, PI16, PIERCE2, PIGF, PIGH, PIK3CA, PISD, PITPNC1, PJA1, PKHD1L1, PKIA, PKIB, PLA2G4C, PLAG1, PLAU, PLCD3, PLEK2, PLEKHA6,
PLEKHG2, PLEKHG4, PLEKHG4B, PLEKHG5, PLEKHH1, PLEKHH2, PLIN4, PLXDC2, PLXNB3, PM20D2, PMFBP1, PNKD, PNMA3, PNPO, POGLUT2, POLH, POLR1H, POLR2B, POPDC2, POTEF, POU4F1, PPARGC1A, PPCDC, PPIP5K1, PPP1R11,
PPP1R18, PPP1R1C, PPP1R2, PPP1R21, PPP1R26, PPP2R3C, PRDM11, PRDM5, PRELID3B, PRG2, PRIMPOL, PRKAB1, PRKCE, PRKCZ, PRNP, PRPS2, PRR18, PRRG1, PRTG, PSAT1, PSEN1, PSG4, PSIP1, PSMC3IP, PSPN,
PTF1A, PTGER2, PTGS2, PTHLH, PTK7, PTPMT1, PTPN12, PTPN18, PTPN21, PTPN9, PTPRK, PTPRM, PURB, PWWP3A, PXDC1, PXYLP1, PYCARD, PYGO1, QPCT, RAB10, RAB12, RAB19, RAB20, RAB23, RAB2B,
RAB34, RAB5C, RABGAP1L, RAD51B, RAD51D, RAMACL, RANBP17, RAP1GAP, RASEF, RASGRF2, RASL10A, RASL10B, RASSF6, RAVER2, RB1CC1, RBAK-RBAKDN, RBP1, RBP7, RCN1, RDH10, RDH14, RECQL5, RELL1, RELN, REST,
RETREG3, RETSAT, RFLNB, RFX3, RFX6, RGL2, RGMB, RHOBTB1, RHOQ, RHOT1, RIMBP3C, RIMKLA, RIMKLB, RIMS4, RING1, RIPK1, RIPK4, RLIM, RMI2, RND1, RNF125, RNF130, RNF214, RNF217, RNF8,
RNFT1, RNFT2, RPA4, RPL23, RPL9, RPS6KA6, RPS6KL1, RRAGB, RRAGD, RRP7A, RSL24D1, RTEL1, RTKN, RTL1, RTL6, RWDD4, RXRB, S100A14, SACK1G, SAMD1, SAMD13, SAMD15, SAMD9, SAMM50, SARS1,
SAXO2, SBK1, SCAND3, SCARB2, SCEL, SCN2A, SCN2B, SCUBE2, SDC3, SEC14L2, SELENOS, SEMA3C, SEMA7A, SENP8, SEPHS1, SEPTIN6, SEPTIN8, SEPTIN9, SERINC1, SERINC3, SERPINB8, SERPINH1, SERPINI1, SESN2, SETD3,
SGMS2, SGPL1, SH2D5, SH3BGRL, SH3PXD2B, SH3RF1, SHB, SHISA4, SHPK, SIRT5, SIX1, SKIC2, SKIL, SLC10A4, SLC12A6, SLC15A1, SLC16A2, SLC16A4, SLC19A1, SLC1A4, SLC22A3, SLC24A1, SLC25A21, SLC25A29, SLC25A36,
SLC25A4, SLC25A41, SLC26A2, SLC27A2, SLC27A6, SLC29A1, SLC2A1, SLC2A12, SLC30A9, SLC34A2, SLC35B2, SLC35E2B, SLC35F2, SLC35F6, SLC38A1, SLC39A11, SLC4A5, SLC5A11, SLC6A15, SLC7A11, SLC9D1, SLCO5A1, SLITRK6, SMAD1, SMAGP,
SMARCA2, SMARCC2, SMG9, SMIM13, SMIM24, SMIM29, SMIM44, SMOC1, SMURF2, SNAP91, SNN, SNRPN, SNURF, SNX16, SNX18, SNX19, SNX6, SOCS2, SOCS4, SORBS2, SORL1, SOS2, SOWAHB, SOWAHC, SOX4,
SPAG1, SPAG16, SPATA12, SPATA4, SPATA6, SPECC1, SPG11, SPG21, SPHK1, SPHK2, SPIN2A, SPIN2B, SPIN3, SPIN4, SPINT2, SPIRE1, SPMIP4, SPNS2, SPON2, SPRED1, SPRING1, SPTLC2, SPX, SQOR, SRD5A1,
SRD5A3, SRP72, SRPX2, SRSF12, SSC5D, SSR1, ST6GALNAC2, STAM, STAP2, STARD3, STAT5A, STAT5B, STC2, STK24, STK33, STK36, STK38, STK39, STOX1, STPG1, SULT1C4, SUMF1, SUMO1, SUPT3H, SUSD5,
SUSD6, SVIL, SYCP2L, SYNC, SYNE3, SYNRG, SYT10, TAF1, TAF11, TAF8, TAGLN, TANC2, TBC1D22B, TBC1D3, TBC1D3I, TBL1XR1, TCEA1, TCF7, TCTN2, TEC, TECTA, TENT5D, TET3, TEX9, TFAP2A,
TFB1M, TFCP2L1, TFDP1, TFEB, TGDS, TGIF2, THSD1, THSD4, THSD7A, TIAM2, TIMM13, TIMP2, TINF2, TJP1, TLCD3A, TLCD5, TLNRD1, TM6SF1, TM9SF2, TMC7, TMCC2, TMED10, TMED8, TMEM101, TMEM123,
TMEM139, TMEM144, TMEM14B, TMEM14C, TMEM156, TMEM165, TMEM185A, TMEM185B, TMEM217, TMEM232, TMEM248, TMEM268, TMEM33, TMEM40, TMEM44, TMEM51, TMEM63B, TMEM65, TMEM67, TMEM87A, TMPRSS2, TMSB4X, TMTC4, TNFRSF10D, TNFSF13,
TOGARAM1, TOM1L1, TP73, TPBG, TRAF5, TRAM1, TRAPPC11, TRAPPC6B, TRERF1, TRIM16, TRIM27, TRIM39, TRIM41, TRIM65, TRIM67, TRIO, TSGA10, TSPAN14, TSPAN15, TSPAN5, TSPOAP1, TTBK2, TTC12, TTC39B, TTC7B,
TTC9, TTLL10, TUBA1A, TUBE1, TUBG2, TULP4, TUSC3, TVP23C-CDRT4, TWSG1, TXK, UBA6, UBAC2, UBE2E3, UBE2K, UFSP2, UGGT2, UGT2B7, UHRF2, ULK3, UPF3A, UPRT, UQCC2, USP42, USP43, USP44,
USP48, USP49, UTP3, VARS2, VASH1, VAX2, VGLL4, VPS41, VPS52, VSIG10L, VWDE, WDFY1, WDFY3, WDR11, WDR19, WDR31, WDR54, WDSUB1, WHR1, WIPF2, WLS, WNT7B, WTIP, WWC2, XIAP,
XKR6, XXYLT1, YAP1, YBEY, YIPF4, YTHDF1, ZBTB12, ZBTB37, ZBTB38, ZBTB42, ZBTB8A, ZC2HC1A, ZC2HC1C, ZC3H12B, ZC4H2, ZDHHC21, ZFAND1, ZFAND3, ZFP28, ZFP36L1, ZFP41, ZFP62, ZFP69B, ZFP90, ZIC2,
ZIC5, ZIK1, ZIM3, ZKSCAN2, ZKSCAN3, ZKSCAN4, ZKSCAN8, ZMYND8, ZNF12, ZNF135, ZNF16, ZNF165, ZNF175, ZNF184, ZNF229, ZNF233, ZNF239, ZNF254, ZNF274, ZNF287, ZNF318, ZNF32, ZNF322, ZNF329, ZNF347,
ZNF354C, ZNF362, ZNF396, ZNF418, ZNF428, ZNF470, ZNF470-DT, ZNF471, ZNF48, ZNF483, ZNF487, ZNF502, ZNF503, ZNF512B, ZNF518B, ZNF525, ZNF528, ZNF532, ZNF544, ZNF548, ZNF549, ZNF556, ZNF561, ZNF570, ZNF571,
ZNF572, ZNF578, ZNF582, ZNF584, ZNF585B, ZNF594, ZNF607, ZNF610, ZNF616, ZNF618, ZNF623, ZNF629, ZNF641, ZNF658, ZNF667, ZNF701, ZNF711, ZNF713, ZNF747, ZNF772, ZNF793, ZNF830, ZNF84, ZNF853, ZNF875,
ZNF879, ZNF883, ZNG1F, ZNHIT3, ZRANB3, ZSCAN16, ZSCAN26, ZSCAN9, ZXDA, ZXDB

Down-regulated or lower (863):
SRP9, HCN4, KLRC2, CLIC2, H2AP, CPT2, KCNJ16, CD9, LPIN1, AMBP, ARL4C, GPR119, SOX6, HTR1F, CHRM3, TMEM52B, PIGA, CEP85, TBX4, TRIM3, VWA5A, NCAPH2, ATP5MF, FKBP11, GAS2,
VSNL1, ANAPC15, SLC44A5, PDE3A, FUNDC1, CKS1B, WDR91, NKX6-3, KLHDC2, TFAP2B, TCF7L2, GPKOW, MAGEB6, RBMS3, ATF7IP2, TBX18, PON1, CMC2, KRTAP20-2, PTPN20, ALDH8A1, EBPL, SPRYD7, PPP6R2, ZNF124,
APBB1, FGF19, NKIRAS1, VEGFC, GSTP1, PPP1CA, CDC25A, PDE10A, SCGN, FAM221A, TMEM109, DMD, KRTAP20-3, FYCO1, LIMD1, SFXN5, ATP6V1B2, DYNC1I1, PMPCA, STEAP1B, PI15, DYNLRB1, TERB2, H2AC11, TMSB15C,
FREM1, EPM2AIP1, CCNB3, PLCXD1, SERPINA5, SLC38A6, CMPK1, KRTAP20-4, CRLS1, GPR19, KIF5A, GABARAPL2, IL15, OR56A3, PAQR5, SMAP2, C1GALT1C1L, EGFLAM, TP53, RGPD4, HCAR1, CCR5, SACK1D, M1AP, ELAPOR2,
KCNMB3, PRDX1, H2BC13, MAMDC2, MX2, KLRF1, SPCS1, H2AX, CDKN3, RERG, KHDC1, SNCAIP, TERT, EPHA5, COL22A1, POMGNT2, NEK2, GPRC6A, FXR2, AUNIP, SNCA, GPAT2, KLHL3, XYLB, ST6GALNAC5,
RPS4X, USP46, KRTAP19-5, LYST, TIMM17B, LRRFIP2, KRTAP19-3, FANCB, RAB1B, UQCC1, RFC3, FANCG, HEG1, EIF1B, SAA4, COG3, TMEM45A, ICAM2, ZNF695, SLC35D1, DUSP10, AGFG2, TUSC1, RPL29, PCDH18,
BPNT1, SPINK5, H2BC21, OR9A4, EGLN1, H2BC18, MGST2, TPI1, NAPEPLD, AK4, BTNL2, BCHE, TGFBR2, SNRPB, CTXND1, H2AC12, MRPL17, TMSB15B, CDC45, H3-3B, TAF5, TRIM40, CD8B, HIC2, GPR88,
RPL7A, CT83, FGB, KCNH5, MKRN3, DGAT2, SLFN12, ANTXRL, CLASP2, MYD88, PPM1A, GNPAT, STMN3, PRKG2, G2E3, HSD17B10, PCDHB3, NUTF2, VEGFD, FAM13A, PNMA2, PARP6, NPY, DOCK4, HOXC4,
PID1, MASTL, ESD, SPATA18, PTPRC, ARMCX4, PCDHGA2, C5, CSMD1, TKTL2, SLC13A5, RACGAP1, CENPT, HSPA1A, STXBP1, ARMCX1, CADM1, ZG16, CTDSPL, RPSA, ACAA1, HSPA2, CCR2, SPTBN5, LIFR,
LPAR1, TLL1, DHX30, OR8U1, C1S, PCDHB5, CPAP, BRDT, ETNK1, SUGP2, GORASP1, COL5A3, ZNF589, OR8B2, ATOX1, PPP1R1A, FSAF1, AGAP2, CCNF, AKR1C4, ARHGAP25, IP6K2, ST3GAL6, ST6GAL1, DCTPP1,
LDHA, FGF10, ATP5MC3, MZT1, SCFD1, TRIM26, CPM, PRTFDC1, PIR, ARHGAP5, POLN, ACTL10, ERVMER34-1, MITF, HOXC9, PHLPP2, P2RY2, IMPA2, SERTAD4, PTH2R, PARP1, ORC6, S1PR3, LSM3, AMT,
CCDC12, KIF5C, HCAR3, JAZF1, ANO4, RHOA, NUBPL, SLC25A30, KBTBD7, ESRRG, CALM3, ZC2HC1B, OXSR1, OR52E8, CISD1, CPOX, PIK3C2G, BLTP3B, PRKAR2B, C5orf34, UXT, CYB5R2, AP1M2, LACC1, ARMCX2,
IL9, CMC1, MRPL11, SLC25A20, FLG, SAT2, SYP, FMN1, POU1F1, DNAJC15, CKAP2, ANO10, AMACR, RSL24D1, TFPI2, PCDHB13, CDIP1, MAD2L1, H2BC4, PCDHA4, PAIP2B, ART4, GSTM1, MCM7, TFCP2,
H2BC3, HOXC8, NXPH1, CTSL, SDR42E1, ACMSD, SIX2, UQCR10, HOXC10, ZFYVE28, CCR1, PCDHB6, CARD6, CD7, LDLRAP1, SLC71A1, IGF2BP1, OR8D1, VILL, SIRPA, CRISPLD1, ADAM23, ZYG11A, SLC25A15, CLDN16,
GOLM1, CHMP2B, NCOA4, DIPK1A, GPX3, TMEM163, NANP, MEPE, NAALAD2, SLCO1A2, ANKRD46, DAG1, PDE1A, AURKB, FAM222A, HEATR5A, MLLT11, DSCAML1, FAM219A, CA2, BTG2, E2F1, METAP1, DHFR2, TMEM178B,
NUDT7, GLDC, IFT122, SCARA5, PDK3, ZBED1, FSTL5, ZNF654, PALM3, SESN3, SCML2, EDC4, AIFM1, PDCD6IP, TPTE, UBA1, KCNK5, TRPM6, C1orf115, TMA7, MASP1, IQCJ-SCHIP1, SLC13A4, H4C15, SLC35D2,
MAGEB3, HOXC13, LGSN, ABCB6, MTMR10, CATSPERT, TSC1, PCDHA5, POLR2C, MGLL, H1-1, HPSE2, CKS2, DIS3, MBTPS1, RIBC2, SLC35A2, UNC13C, NBEA, CLRN3, APH1B, PEBP1, NDUFA2, NPIPB15, LRRC34,
IGSF1, NUTM2G, TTC39C, PCDHA2, TAS2R38, DPYSL5, GPR158, ABCC5, CLDND1, HCCS, UPB1, GLB1, DTD2, LIN28B, TRPC4, SCFD2, MAGEA8, ZNF445, MED4, PHETA2, RGS18, PDHX, ARHGAP19, RBM3, SELENOH,
CLIP4, GABRE, B4GAT1, TRIM6-TRIM34, NLRP1, OR52E5, PGP, CPA2, MRPL30, HOXC6, PDE4B, TMEM220, TBC1D12, ZNF441, TRAM2, CDADC1, CFH, DNAJA4, IKBIP, UPK3BL1, TSR2, PROC, HTR2C, CREB3L3, CD99,
PIAS2, GZMK, ITIH6, GCLM, BHMT2, DOK1, GINS1, ISX, TOX4, PCDHB8, OTOGL, OR52E6, POLK, GATM, ULBP2, MANSC1, UGCG, SEC22C, LEPROT, LRP8, CCS, CNNM1, COX17, OR13H1, SLC68A1,
H2AC14, EDNRB, EIF5AL1, DNAJC25, HECW1, RAB3C, COL14A1, FGG, RGS21, DYNLT5, ZNF621, DPPA2, ZNF101, MCC, FOXA3, OR8G5, KCNA10, SUV39H1, TFE3, KCNH7, KCTD3, OR56B2, SYAP1, PRMT7, NID2,
EMC10, UBP1, NOTCH1, IFT57, ATL3, SGMS1, PLA2G2A, NCALD, COQ8A, HGD, MLH1, ATAD3B, SP8, DRG2, ALDH18A1, HYAL2, ENOX1, HPX, GABRR1, MGAM, OLR1, TAL1, NME6, BORA, RPL14,
TMPPE, C1QL3, SMIM20, GATA6, UIMC1, MBL2, LMO7, HFM1, DCAF4L2, TMEM47, RIDA, ENPEP, DUSP9, AP1G1, KCNH8, NDUFAF3, MYO18B, GNAL, H1-5, XAGE2, BMP2, RB1, STPG4, RUBCNL, TAF5L,
KRABD1, TRIM59, LVRN, NICN1, ADAMTS1, GNE, BRINP3, DMAP1, JAKMIP2, CXXC1, LRP2, BORCS8, TFG, FLRT3, PKP3, MYH9, GPR180, S1PR1, PANX3, MYL4, CNTNAP4, GNG2, SNRK, LUM, CLDN6,
FMOD, ZNF22, ZNF860, GMNC, PIM2, PKMYT1, OSMR, GGH, CNTN4, EXOG, CMTM6, PIM3, COL5A2, DCAF5, CDYL2, OR8G3, SCARB1, HSD17B2, ADGRG7, TAOK2, UBE2S, LMO3, KRTAP19-1, PGAM4, ACSL6,
ANK1, MEST, GRIPAP1, SPON1, QRICH1, TRMT9B, ASF1B, ZNF100, RFPL4B, SOX21, SNTB2, MOGAT3, MARVELD1, COL3A1, SACM1L, PI4K2B, PCDHB14, POU6F2, BUB1B-PAK6, SLC16A9, GOLGA4, SPTAN1, NDP, SLC22A10, GOLGA8A,
HCAR2, RAB9B, IST1, AADAC, KDM5C, HIGD1A, AKR1B1, CMAS, PFAS, DDB1, VGLL3, MYBL2, H1-3, CRY2, NDUFB11, TBC1D25, SPDL1, RAET1G, MAGEB2, RLN2, HOXC12, PLCL2, TEDC2, CCDC141, FGA,
LPL, TUBB4B, LRRC63, TCAIM, KDM2A, HSBP1, RBM23, WDR59, H2AC20, TBL1X, INTS6, NXT2, TM4SF5, STT3B, ASB9, ULBP3, TRAK1, PTGR1, EYA4, DYNC1LI1, KANK1, NEIL3, RANBP3L, PBK, PLLP,
PUDP, H3-7, KLHL15, LDB2, DUS2, ZNF714, CFAP91, RNLS, GAS2L3, PTN, H2AC4, APOO, PRRT1B, PRAME, OSR2, ATP6V1A, COMMD6, SLC22A9, SPATA16, NAA11, FLT1, FSCB, MGAT4C, CEP63, SRGAP1,
SULT2A1, ZNF671, SPG7, ZNF844, UNKL, PTGDR2, NID1, EPYC, IBSP, ANGPT1, H2BC9, CCDC34, HSPB8, PHF24, SLC44A2, PDHA1, LRRC69, TMEM176A, GRIA2, CARD16, EXOSC7, FANCA, CMTM7, LMOD2, PRDX4,
TOMM5, E2F8, DENND2D, ABHD5, WDR48, SERP2, NR6A1, CSRNP1, SFTPD, CD302, SPRTN, MARCHF3, RPL10L, HOXA9, GRM3, SLFN13, FBXL2, TPM2, TRANK1, CEP85L, SMN2, CACNA2D4, ADAMTS5, SH3D19, NOL12,
MTTP, TMEM176B, HOXC11, TGFBR3, POC1A, HYAL3, WBP11, ADAMTS3, CDCA3, SYTL5, DPP4, EPHB6, NCAPD2, GREB1L, KCNA2, TAS2R45, KCNE5, CCSAP, SERINC5, STRN3, AVPR1A, EPHX2, GMPPB, MUC15, GALP,
CRYZ, MAP3K8, APBA1, C3orf38, KIAA1143, HRNR, PDHB, SKA3, SAA2-SAA4, UBE2T, H2BC14, DAPK1, SLPI, SLC35A3, TMEM258, DHRS12, LPGAT1, OR10D3, MATN3, SNRPD2, ZNF512, KANSL1, EXOC8, PAPPA, AMPH,
ZNF257, BMP4, PRKAR2A, CTNNB1, JMJD8, SLC46A3, CLEC2L, PREX2, LIN9, IMPDH2, SS18L2, HYDIN, EPS8L3, ATRIP, FAM3C, ELP4, SGO1, TRPA1, ARSL, ARSD, CTSE, NDUFV2, FTSJ1, CGGBP1, CD96,
UCP2, CARD18, CCR6, NDUFB4, NQO1, PTTG1, KRT8, VCAN, CCDC69, ATP5MC1, H3C7, RPS6KA3, GDNF
